# VU-0366037-2

Organism: Homo sapiens
Source: Enrichr library LINCS L1000 Chem Pert Consensus Sigs
Set type: genes differentially expressed after treatment with a drug or compound
Resource: https://maayanlab.cloud/sigcom-lincs/#/Download

Up-regulated or higher (246):
COPS2, FST, CD58, ANKRD10, EPHA3, CNIH1, S100A8, INA, RUFY3, TMEM47, RTN2, PPARG, HMGB2, OSBPL8, SLC5A6, DHX40, CCL19, LIN28A, OLFML3, CALML5, NPTX2, SLC3A1, PRODH, F13A1, AUTS2,
ACSF2, RHOB, SERPINF1, UBR7, GTPBP8, ADAMTS1, FGL2, CAPZA2, GNG11, SLC7A5, GATM, TSPAN13, TOR1A, MYLK, IGBP1, ST3GAL5, LY6E, ACTC1, AEBP1, QPCT, AOX1, SLC1A1, ABCA8, ZBTB18, MATN2,
OLA1, PAIP2B, CLINT1, WASF1, SCG2, PTPN13, CRAT, LXN, NPY1R, C6, MAP7, CDH19, PXDN, DSE, HOXC6, GALNT3, VLDLR, PRPF4, PSCA, GPRASP1, RWDD1, RHOBTB3, CCNI, SERPINB4, S100B,
NEFM, PLP1, FBXO11, PPA1, NID2, CFD, DEGS1, NDUFB1, SRPX, FCN1, SLC25A14, TPBG, KCNJ15, PLBD1, ITGAV, MYH11, HMGCS2, MAP3K5, KCNS3, PLOD2, GCH1, PLK1, AKAP7, ACTR3, MYBPC1,
SGK1, LDHA, HSPA2, MAPK13, LTF, FA2H, PBX3, DNMT3B, ADM, KLHL21, RPS25, CHST2, HSD17B2, LEF1, ADAM28, NR2F6, S100P, CPVL, TFPI2, CYFIP2, PSMC6, SV2A, ACSL1, HNRNPH2, SEMA5A,
LCN2, GRN, TXNIP, SCGB2A2, ADA, CD48, MPO, ADAM10, ALDH8A1, NKX2-2, GPATCH8, SCPEP1, SERPINE2, CLIC4, JAM3, RSL24D1, HAT1, NANOG, GALNT7, JCHAIN, RGS5, SNX10, RASGRP2, DNAJA3, NUDT11,
DCN, GAL, PEX11A, CST7, MKNK1, CTSG, PFDN4, CX3CR1, EGR3, TXNDC9, TMEM38B, LGALS3BP, TIMM9, PLN, RCAN1, APOD, C1QTNF3, CCNG1, PDZK1IP1, PCSK1, NSA2, RCAN2, IL7R, RNASE2, ITM2A,
S100A10, QPRT, ARL6IP1, SEMA3C, VCAN, POLR1D, RUNX1, S100A7, RRM2, CXCL14, LAMC1, RBM3, ISL1, ADD3, PLAT, FAM13A, MCUB, PTGIS, LAMB1, CHGB, SPINK2, STUB1, TAC1, ARPC1A, SELENOW,
HSD11B1, LSM5, KLF2, C3, S100A9, DCLK1, BCL11B, LGALS2, KRT20, CXCL12, GLDC, PKM, TOB1, CXCL9, CILP, E2F2, LEPR, NNMT, GALNT14, ZIC1, SSBP1, NLGN4X, DLK1, HEXB, AQP3,
ATG3, PDZRN3, SPINK1, TNC, SERPING1, SSBP2, ECM2, CD36, PADI2, CFH, TNFAIP6, POU5F1B, KRT10, CCR2, SMC1A, NRIP3, S100A12, TIMP4, DBI, VAT1, HOMER1

Down-regulated or lower (247):
A2M, ABCA3, ABCC1, ABCG1, ABHD3, ACSL3, ADO, ADRM1, AHCYL2, AHNAK, AHSA1, AIM2, ALDH5A1, ANG, ANOS1, AOPEP, APBB2, AQP9, ATF3, ATXN1, BAD, BCAM, BCL2A1, BMP2, BRD4,
BST2, BTG3, C5AR1, CAB39, CCDC85B, CCDC86, CCL18, CCL20, CCL4, CCN2, CD74, CDC42, CDC42SE1, CDK2AP2, CDS2, CEACAM1, CEACAM7, CELSR1, CES1, CETN2, CFI, CHMP4A, CHN1, CIAO3, CLIC5,
CMTM6, CNN3, COL4A5, COL5A1, COPZ1, CPM, CSRP1, CTSZ, CXCL2, CXCL8, DAB2, DACH1, DDAH2, DDIT4, DDX3Y, DHCR24, DHRS9, DNAJA1, DNAJB1, DNAJB6, DNMBP, DUSP2, DUSP4, EGFL6, EIF1AY,
EMP1, ENC1, ENO2, ENTPD1, FAM107A, FAM171A1, FGA, FGFR4, FGG, FKBP1A, FKBP2, FN1, FOLR1, FOSL1, FOXG1, FRMD4B, FZD5, GALNT6, GATA2, GCLM, GPC3, GRAMD2B, GSTP1, HEY1, HLA-B,
HMOX1, HNRNPA0, HSD11B2, HSPA1A, HSPA6, HSPH1, HYAL1, ID1, ID3, IDI1, IFI27, IGFBP2, IL17RB, IL1R2, ISG20, ISLR, ISOC1, JAG1, KDM5D, KLF6, KLK11, KRT15, KRT17, KRT18, LAMB3,
LAPTM5, LGALS1, LHFPL2, LIMCH1, LMO4, LSM1, LYN, LYPD1, MAGEA3, MAGEA6, MAGEB2, MARF1, MBOAT7, MCOLN1, MDK, MECOM, MEX3D, MGLL, MMP12, MSLN, MSMB, MUC5B, MXI1, MYBL1, MYO5C,
MYRF, NBL1, NCALD, NCF2, NEDD4L, NEDD9, NFATC3, NMT2, NOTCH1, NPL, NR2F1, NTRK2, ODC1, OPTN, ORM1, OSBPL10, PAEP, PAPSS1, PCNA, PDE2A, PDE9A, PER2, PFKFB3, PGC, PHLDA1,
PHLDA2, PIK3CA, PIR, PLA2G7, PLCB1, PMEPA1, PMP22, PNMA1, POPDC3, POSTN, PPM1A, PPP1R13B, PRSS21, PSME4, PSMF1, PTPRN2, PUF60, R3HDM4, RAD51C, RALBP1, RAMP1, RBPJ, RELB, RFC5, RFTN1,
RNASE1, RPS4Y1, RPS6KA2, RRBP1, RUNX3, SELENBP1, SELENOP, SERPINA5, SERTAD2, SFTPA2, SFTPB, SH3BP4, SH3TC1, SIRT3, SLC12A2, SLC39A4, SLC6A14, SLC75A1, SLC7A11, SMAD7, SMYD2, SNX11, SNX5, SOD1, SORD,
SORL1, SOX9, SPARCL1, SPRED2, SRGN, STIP1, TACC1, TACSTD2, TAF1D, TCIM, TFF3, TGFB2, TIPARP, TLR4, TMPRSS3, TNFAIP3, TNFRSF21, TRAF3, VAMP8, WT1, ZBED2, ZNF185
